LJP009 PC3 24H-saracatinib-10
Homo sapiens, Enrichr library LINCS L1000 Chem Pert

Set type: genes differentially expressed after treatment with a drug or compound
Resource: https://clue.io/

Up-regulated or higher (196):
PIGT, NDUFA1, BAG1, GPX3, SERPINE1, IGFBP5, PRKCI, CD47, RPS4Y1, SLC35A3, EIF5A, SPCS1, PRSS21, RABAC1, IFRD2, LAMP1, CREG1, IGFBP2, TGFBI, TBC1D9B, METRN, TMSB15A, GPX1, KDELR2, DHCR24,
GAA, CLIC2, AOX1, PLXNB1, SEMA3C, AMFR, AKR1C3, LEPR, TSPAN3, ENO2, SAT1, MLF2, COL11A1, TTC3, CSF1R, DDOST, ITGB5, TIMP3, POLR2E, SELENOP, ADIRF, CCN2, PDLIM5, TXNL4A, DNAJC6,
LRPAP1, TAX1BP3, HBE1, RNF130, PROS1, SPINT2, DNM1, JUND, AP2M1, C1orf54, NRCAM, DCXR, DUSP22, DST, MT1E, SNX10, KDELR1, TCF4, MAOA, IGFBP3, CTSD, TGFA, SLC25A5, VARS1, ZNF274,
P4HB, CLU, SORD, QDPR, PRAME, H1-2, SCD, CADM1, BSCL2, CTSB, SNAP25, VAMP7, ORM1, AGT, IFITM2, LAMP2, ANXA1, MAN2A1, NMU, TNFSF10, IFI30, EGFL6, UBE2M, TGFB1, OAT,
HK1, TMT1A, DCTD, CLGN, GRIA2, GLUD1, MINDY1, LSP1, TMEM14B, CFI, SEL1L3, ALCAM, ZNF331, IFITM1, AQP1, MT1F, LAPTM4B, MAN2B1, LRBA, SLC6A8, NPC2, ATP6V0B, DSE, TGM2, IFITM3,
AHCY, ATRX, TUSC3, AKR7A2, PDK4, GFUS, SERPINA3, PLD3, GDE1, MXI1, SSR4, CCPG1, TMEM147, CTSO, ALOX5, C3, LOX, PFKM, NR4A2, MCUR1, DNPH1, TSPAN6, GUK1, SYNGR2, CTSC,
FOLR1, ENPEP, TSPAN7, APLP2, PRR7, R3HDM4, MXRA7, PPT1, CFB, ADD3, TMBIM6, POMGNT1, H2BC4, AXL, TMEM59, GRN, CKLF, SLC39A6, ATP6V0E2, NUPR1, BBLN, GLIPR1, TM7SF2, AP2S1, RER1,
ANPEP, LTBP3, FLNA, INHBA, PRDX4, PSENEN, EIF4G3, LAMP3, UQCRQ, ITGAV, COLEC12, TAPBP, NUCB1, CDH6, SERPINA1, STC1, CRTAP, P4HTM, CERS6, RUBCNL, ID1

Down-regulated or lower (151):
ABCF3, ACBD3, ATP1B1, AUTS2, BAG3, BLCAP, CALML5, CASP7, CCNA2, CCNB2, CCND2, CCNG2, CDC20, CDC25A, CDC25B, CDC42EP3, CDC50B, CDCA4, CDK1, CEACAM1, CEACAM5, CENPU, CHORDC1, CRNKL1, CXCL14,
DCK, DICER1, DNAJB1, DUSP4, DUSP6, DYRK1A, ECD, ELF5, ENC1, F2RL1, FOSL1, GABRP, GCH1, GINS1, GLRX, GNE, GSPT2, HBB, HES1, HMGB2, HOPX, HOXA10, HOXB7, HSD17B2, HSPA6,
HSPA8, HSPH1, IDI1, IER5, IGF2BP3, IL1R2, IVL, IVNS1ABP, KCTD12, KDM3A, KIFBP, KLF4, KLK10, KLK11, KLK5, KRT15, LMNB1, LPIN1, LPIN2, LTF, MARCKS, MED17, MGLL, MKNK2, MUC5B,
N4BP2L2, NFIB, NGDN, NMI, NOL11, NOP56, NRN1, NSFL1C, NUFIP1, NUP62, PANK3, PAX5, PCLAF, PCNA, PCTP, PDHX, PFKFB3, PKP1, PLK1, PNP, POLE2, POU2AF1, PUF60, RFC3, RFTN1,
RGS2, RIN2, RNF111, RNMT, RNPS1, RRAS2, RREB1, RRM2, RYBP, S100A12, S100A7, S100A8, S100A9, S100P, SAP18, SCEL, SCGB1D2, SCGB2A1, SCGB2A2, SGK1, SHB, SLC38A2, SLN, SNRPB, SNRPB2,
SORL1, SOX9, SPRR1A, SPRY2, SUV39H1, SWAP70, TACC2, TACSTD2, TBC1D8, TENT4A, TFAP2C, TIMM9, TLE1, TMEM70, TMPO, TMPRSS4, TMX4, TRAPPC3, TUBB4B, TYMS, UBE2C, USP22, WASHC4, WEE1, ZMYM2,
ZNF217
